Organism: Homo sapiens
Source: Enrichr library LINCS L1000 Chem Pert
Set type: genes differentially expressed after treatment with a drug or compound
Resource: https://clue.io/

Up-regulated or higher (35):
JPT2, FN1, C2CD5, HSPH1, NOTCH1, RBM15B, ADH5, NAXD, HNF4G, IGFALS, ASRGL1, SOX11, DENR, MELK, SPAG4, CREBBP, TMCO1, GRIK1, IGHM, CDC45, AKAP8L, FERMT2, DICER1, ALDH3A2, ATP6V1C1,
XBP1, DSG2, CGREF1, ZNF586, CD6, BATF, SLC37A4, HOMER2, CCDC25, ACTL7A

Down-regulated or lower (2):
HTR5A CUL9

Set: CPC020 VCAP 6H-BRD-K16533489-10.0
